Set: flupentixol-2643
Species: Homo sapiens
Database: Harmonizome dataset CMAP Signatures of Differentially Expressed Genes for Small Molecules
Set type: small molecule perturbation
Association: gene-small molecule associations by differential expression of gene following small molecule perturbation
Measurement: gene expression by microarray

Increased expression (99):
ACAA2 ALG12 AP2B1 ARHGEF5 ATF6B ATPAF2 B3GNT3 BMP1 BST2 C3 CACNB1 CALML3 CEACAM3 CHAC1 CNPPD1 CSRP2 CTNND2 CYP1B1 CYP26B1 DCAF4 DCN DDIT4 DENND3 DNMT3A DSPP
EDNRA ENO3 EWSR1 FAM13C FAM30A FAS FAXDC2 GLYR1 HPX HSD17B14 IGHG1 IL36G INHBC IRS2 ISG20 KCNK5 KIDINS220 KRT24 LAMC2 LPIN1 LRIG1 LTBP2 MAGEA3 MAPRE3 MBD2
MPZ MRPS18C MX2 MYH14 N4BP3 NCS1 NDUFA5 NEURL1 NGLY1 NKX2-5 PFKFB2 PIP5K1A PLA2G3 PLA2G4C PLXNB3 POLG PRB1 RAB6B RELB RGS10 RGS12 ROBO3 RPS6KA6 RRP12 RTN2
SCNN1A SCUBE3 SEC14L2 SLC25A21 SLC30A3 SLC6A6 SLC7A1 SLCO4C1 SPINK2 SPTAN1 STOML1 TAPBP TBC1D2B TDRD3 THY1 TMPRSS2 TRMT9B UBOX5 UTRN VSNL1 WIPI1 WSCD1 YIPF2 ZNF639

Decreased expression (99):
- AFAP1 (actin filament associated protein 1)
- ALPK1 (alpha kinase 1)
- BMP4 (bone morphogenetic protein 4)
- C22orf46P (chromosome 22 open reading frame 46, pseudogene)
- CCDC134 (coiled-coil domain containing 134)
- CCDC85C (coiled-coil domain containing 85C)
- CD79B (CD79b molecule)
- CEP97 (centrosomal protein 97)
- CWC25 (CWC25 spliceosome associated protein)
- CYP17A1 (cytochrome P450 family 17 subfamily A member 1)
- DAGLA (diacylglycerol lipase alpha)
- DHX35 (DEAH-box helicase 35)
- DUSP13B (dual specificity phosphatase 13B)
- DZANK1 (double zinc ribbon and ankyrin repeat domains 1)
- EHMT1 (euchromatic histone lysine methyltransferase 1)
- EIF2S3 (eukaryotic translation initiation factor 2 subunit gamma)
- EMSY (EMSY transcriptional repressor, BRCA2 interacting)
- ENTREP3 (endosomal transmembrane epsin interactor 3)
- EPHA2 (EPH receptor A2)
- ERN2 (endoplasmic reticulum to nucleus signaling 2)
- ETAA1 (ETAA1 activator of ATR kinase)
- EVA1B (eva-1 homolog B)
- EXO5 (exonuclease 5)
- FBRS (fibrosin)
- FCHSD2 (FCH and double SH3 domains 2)
- FER (FER tyrosine kinase)
- FKBP10 (FKBP prolyl isomerase 10)
- FKBP5 (FKBP prolyl isomerase 5)
- FOXJ2 (forkhead box J2)
- FPGS (folylpolyglutamate synthase)
- GINS4 (GINS complex subunit 4)
- GLS2 (glutaminase 2)
- GNL3LP1 (G protein nucleolar 3 like pseudogene 1)
- HIRA (histone cell cycle regulator)
- HOOK1 (hook microtubule tethering protein 1)
- HOXC10 (homeobox C10)
- HTR1E (5-hydroxytryptamine receptor 1E)
- IFT22 (intraflagellar transport 22)
- KCNMB3 (potassium calcium-activated channel subfamily M regulatory beta subunit 3)
- KLF3 (KLF transcription factor 3)
- LIG4 (DNA ligase 4)
- LIN7A (lin-7 cell polarity scaffold A)
- LINS1 (lines homolog 1)
- LRFN3 (leucine rich repeat and fibronectin type III domain containing 3)
- MAFB (MAF bZIP transcription factor B)
- MBTD1 (mbt domain containing 1)
- NFKBIL1 (NFKB inhibitor like 1)
- NIPAL2 (NIPA like domain containing 2)
- NLRX1 (NLR family member X1)
- NT5E (5'-nucleotidase ecto)
- OLFML2A (olfactomedin like 2A)
- PALS2 (protein associated with LIN7 2, MAGUK p55 family member)
- PDIA3 (protein disulfide isomerase family A member 3)
- PDK1 (pyruvate dehydrogenase kinase 1)
- PLEKHO2 (pleckstrin homology domain containing O2)
- PRKACG (protein kinase cAMP-activated catalytic subunit gamma)
- R3HCC1L (R3H domain and coiled-coil containing 1 like)
- RAB3IL1 (RAB3A interacting protein like 1)
- RAC3 (Rac family small GTPase 3)
- RCN1 (reticulocalbin 1)
- RCOR3 (REST corepressor 3)
- ROM1 (retinal outer segment membrane protein 1)
- SAA4 (serum amyloid A4, constitutive)
- SH2D4A (SH2 domain containing 4A)
- SIGLEC15 (sialic acid binding Ig like lectin 15)
- SLC16A6 (solute carrier family 16 member 6)
- SLC2A8 (solute carrier family 2 member 8)
- SLC46A3 (solute carrier family 46 member 3)
- SLC68A1 (solute carrier family 68 member 1)
- SPACA9 (sperm acrosome associated 9)
- SPRYD7 (SPRY domain containing 7)
- STAG3 (STAG3 cohesin complex component)
- SUN2 (Sad1 and UNC84 domain containing 2)
- TAF4B (TATA-box binding protein associated factor 4b)
- TARS2 (threonyl-tRNA synthetase 2, mitochondrial)
- TBC1D17 (TBC1 domain family member 17)
- TCHH (trichohyalin)
- TCTA (T cell leukemia translocation altered)
- TNFRSF14 (TNF receptor superfamily member 14)
- TNRC6B (trinucleotide repeat containing adaptor 6B)
- TRABD (TraB domain containing)
- TRIM21 (tripartite motif containing 21)
- TUT1 (terminal uridylyl transferase 1, U6 snRNA-specific)
- UBE2W (ubiquitin conjugating enzyme E2 W)
- USP27X (ubiquitin specific peptidase 27 X-linked)
- USP36 (ubiquitin specific peptidase 36)
- WDCP (WD repeat and coiled coil containing)
- WDR25 (WD repeat domain 25)
- XRCC2 (X-ray repair cross complementing 2)
- ZDHHC14 (zDHHC palmitoyltransferase 14)
- ZMYM3 (zinc finger MYM-type containing 3)
- ZNF324 (zinc finger protein 324)
- ZNF446 (zinc finger protein 446)
- ZNF573 (zinc finger protein 573)
- ZNF574 (zinc finger protein 574)
- ZNF652 (zinc finger protein 652)
- ZNF669 (zinc finger protein 669)
- ZNF701 (zinc finger protein 701)
- ZNF74 (zinc finger protein 74)
